Organism: Homo sapiens
Source: Enrichr library LINCS L1000 Chem Pert
Set type: genes differentially expressed after treatment with a drug or compound
Resource: https://clue.io/

Up-regulated or higher (60):
- AAMDC (adipogenesis associated Mth938 domain containing)
- ACAA1 (acetyl-CoA acyltransferase 1)
- ADIRF (adipogenesis regulatory factor)
- AKR7A2 (aldo-keto reductase family 7 member A2)
- AOPEP (aminopeptidase O (putative))
- AREG (amphiregulin)
- ASMTL (acetylserotonin O-methyltransferase like)
- ASS1 (argininosuccinate synthase 1)
- CCNG2 (cyclin G2)
- CES1 (carboxylesterase 1)
- CIRBP (cold inducible RNA binding protein)
- CLIC3 (CLIC family member 3)
- COX7A1 (cytochrome c oxidase subunit 7A1)
- CPNE3 (copine 3)
- CTSD (cathepsin D)
- DUSP10 (dual specificity phosphatase 10)
- EID1 (EP300 interacting inhibitor of differentiation 1)
- EIF4G3 (eukaryotic translation initiation factor 4 gamma 3)
- ELOVL5 (ELOVL fatty acid elongase 5)
- EPM2AIP1 (EPM2A interacting protein 1)
- GPX4 (glutathione peroxidase 4)
- GSN (gelsolin)
- H1-2 (H1.2 linker histone, cluster member)
- H2AC6 (H2A clustered histone 6)
- H2BC12 (H2B clustered histone 12)
- H2BC12L (H2B clustered histone 12 like)
- H2BC21 (H2B clustered histone 21)
- H2BC5 (H2B clustered histone 5)
- H2BC6 (H2B clustered histone 6)
- H2BC9 (H2B clustered histone 9)
- H3C10 (H3 clustered histone 10)
- IER5 (immediate early response 5)
- LCN2 (lipocalin 2)
- MAPRE2 (microtubule associated protein RP/EB family member 2)
- MXRA7 (matrix remodeling associated 7)
- PBX3 (PBX homeobox 3)
- PCP4 (Purkinje cell protein 4)
- PECAM1 (platelet and endothelial cell adhesion molecule 1)
- PEG3 (paternally expressed 3)
- POLD4 (DNA polymerase delta 4, accessory subunit)
- PRAF2 (PRA1 domain family member 2)
- RFTN1 (raftlin, lipid raft linker 1)
- RHOA (ras homolog family member A)
- RND3 (Rho family GTPase 3)
- SAT1 (spermidine/spermine N1-acetyltransferase 1)
- SCAND1 (SCAN domain containing 1)
- SPINT1 (serine peptidase inhibitor, Kunitz type 1)
- SQSTM1 (sequestosome 1)
- STOM (stomatin)
- STUB1 (STIP1 homology and U-box containing protein 1)
- TALDO1 (transaldolase 1)
- TKT (transketolase)
- TPST2 (tyrosylprotein sulfotransferase 2)
- TUBA1A (tubulin alpha 1a)
- TXNDC9 (thioredoxin domain containing 9)
- TXNRD1 (thioredoxin reductase 1)
- VAT1 (vesicle amine transport 1)
- XIST (X inactive specific transcript)
- YPEL5 (yippee like 5)
- ZBTB35 (zinc finger and BTB domain containing 35)

Down-regulated or lower (98):
- AGR2 (anterior gradient 2, protein disulphide isomerase family member)
- IGLJ3 (immunoglobulin lambda joining 3)
- PPIF (peptidylprolyl isomerase F)
- AXL (AXL receptor tyrosine kinase)
- EXOSC4 (exosome component 4)
- RAB20 (RAB20, member RAS oncogene family)
- PLAC8 (placenta associated 8)
- HMGB2 (high mobility group box 2)
- YWHAE (tyrosine 3-monooxygenase/tryptophan 5-monooxygenase activation protein epsilon)
- BIRC5 (baculoviral IAP repeat containing 5)
- MAFB (MAF bZIP transcription factor B)
- AK4 (adenylate kinase 4)
- JCHAIN (joining chain of multimeric IgA and IgM)
- FCN1 (ficolin 1)
- DTL (denticleless E3 ubiquitin protein ligase adapter)
- TGFBI (transforming growth factor beta induced)
- PBK (PDZ binding kinase)
- NOP2 (NOP2 nucleolar protein)
- TIMM9 (translocase of inner mitochondrial membrane 9)
- SUV39H1 (SUV39H1 histone lysine methyltransferase)
- WBP11 (WW domain binding protein 11)
- KLF4 (KLF transcription factor 4)
- MNDA (myeloid cell nuclear differentiation antigen)
- MELK (maternal embryonic leucine zipper kinase)
- SCGB2A2 (secretoglobin family 2A member 2)
- TYMS (thymidylate synthetase)
- PHLDA1 (pleckstrin homology like domain family A member 1)
- RFC2 (replication factor C subunit 2)
- MYC (MYC proto-oncogene, bHLH transcription factor)
- TPSAB1 (tryptase alpha/beta 1)
- SRSF6 (serine and arginine rich splicing factor 6)
- PRKCH (protein kinase C eta)
- CLC (Charcot-Leyden crystal galectin)
- RBM47 (RNA binding motif protein 47)
- FOXM1 (forkhead box M1)
- LMNB1 (lamin B1)
- KIF20A (kinesin family member 20A)
- CDC20 (cell division cycle 20)
- RGS2 (regulator of G protein signaling 2)
- IGLV2-23 (immunoglobulin lambda variable 2-23)
- P3H2 (prolyl 3-hydroxylase 2)
- FABP5 (fatty acid binding protein 5)
- SLC39A8 (solute carrier family 39 member 8)
- RAD51C (RAD51 paralog C)
- C1R (complement C1r)
- INAVA (innate immunity activator)
- EMG1 (EMG1 N1-specific pseudouridine methyltransferase)
- POLR1G (RNA polymerase I subunit G)
- ALDH1A1 (aldehyde dehydrogenase 1 family member A1)
- IGL (immunoglobulin lambda locus)
- KIF18B (kinesin family member 18B)
- IGHM (immunoglobulin heavy constant mu)
- CXCL2 (C-X-C motif chemokine ligand 2)
- LTF (lactotransferrin)
- TPM4 (tropomyosin 4)
- IGKV1-5 (immunoglobulin kappa variable 1-5)
- STEAP3 (STEAP3 metalloreductase)
- NIBAN1 (niban apoptosis regulator 1)
- ARL4C (ARF like GTPase 4C)
- CSTA (cystatin A)
- IGKV4-1 (immunoglobulin kappa variable 4-1)
- APOBEC3B (apolipoprotein B mRNA editing enzyme catalytic subunit 3B)
- PLK1 (polo like kinase 1)
- LMO4 (LIM domain only 4)
- TPSB2 (tryptase beta 2)
- POLE2 (DNA polymerase epsilon 2, accessory subunit)
- KIF14 (kinesin family member 14)
- PYCR1 (pyrroline-5-carboxylate reductase 1)
- PDE4B (phosphodiesterase 4B)
- SNX10 (sorting nexin 10)
- ZFP36L1 (ZFP36 like 1 zinc finger CCCH-type)
- EZH2 (enhancer of zeste 2 polycomb repressive complex 2 subunit)
- FGFR3 (fibroblast growth factor receptor 3)
- ZWINT (ZW10 interacting kinetochore protein)
- AQP3 (aquaporin 3 (Gill blood group))
- PLBD1 (phospholipase B domain containing 1)
- EEF1AKMT3 (EEF1A lysine methyltransferase 3)
- VCAN (versican)
- CCDC86 (coiled-coil domain containing 86)
- FBL (fibrillarin rRNA 2'-O-methyltransferase)
- RACGAP1 (Rac GTPase activating protein 1)
- SERPING1 (serpin family G member 1)
- FABP7 (fatty acid binding protein 7)
- VCAM1 (vascular cell adhesion molecule 1)
- TNFAIP6 (TNF alpha induced protein 6)
- HMGCS2 (3-hydroxy-3-methylglutaryl-CoA synthase 2)
- CCL2 (C-C motif chemokine ligand 2)
- TOP2A (DNA topoisomerase II alpha)
- KLK11 (kallikrein related peptidase 11)
- UGT2B28 (UDP glucuronosyltransferase family 2 member B28)
- CDK1 (cyclin dependent kinase 1)
- TSPAN8 (tetraspanin 8)
- S100A11 (S100 calcium binding protein A11)
- TPBG (trophoblast glycoprotein)
- C1S (complement C1s)
- ADA2 (adenosine deaminase 2)
- WNT5A (Wnt family member 5A)
- FOSL1 (FOS like 1, AP-1 transcription factor subunit)

Gene set: LJP008 HCC515 24H-I-BET-3.33
